# 14d PhB

Organism: Rattus norvegicus
Source: Enrichr library TG GATES 2020
Set type: genes differentially expressed in rat or human cells and tissues after a compound
Resource: https://toxico.nibiohn.go.jp/english/

Genes (100):
Eci1, Cd14, Ankrd11, LOC134484068, Wfdc21, Cyp51, Slc13a4, Trim47, Aldh1b1, Mx1, Acot2, Aldh1a1, Zwint, Acp3, Gcnt2, Ccnd1, Alas2, Scd, Sybu, Rsad2, Tm7sf2, Slc26a8, Rcan2, Glyatl2, Tkfc,
Manba, Cyp4a1, Golt1a, Dhdds, Cldn10, Ugt2b1, Nfe2, Adgrg2, Zdhhc2, Spin2b, Acat2, Prodh2, Praf2, Pklr, Rnf19a, Igtp, Med13, Anxa7, LOC684841, Abcg2, Acmsd, Tsc22d1, Gsta3, Cdkl4, Creg1,
Phldb2, Slc2a5, LOC100366216, Ethe1, RGD1559600, Oasl2, Fkbp5, LOC100912602, Apoa4, Popdc2, Gstp3, Epcam, Nim1k, Slco1a6, Lox, Gstm3, Acot4, Tfrc, LOC501038, Retreg1, Steap3, Cyp8b1, App, Elapor1, Gstt3,
Usp18, Ugt2a1, Ak4, Pter, Alox15, Poteml2, Nampt, Hsd17b7, Tstd3, Atg10, Idi1, Akr7a3, Snx10, Tom1l2, Cyp2d4, Rgs5, Decr1, Mtmr7, Crot, Ca2, Acyp2, Atoh8, Slc13a5, Mx2, Pla2g12a
